# Gene Response Acc Inhibition GSE148849 3

Organism: Mus musculus
Source: Enrichr library RNAseq Automatic GEO Signatures Mouse
Set type: genes differentially expressed between conditions of a GEO RNA-seq study

Up-regulated or higher (249):
1700003E16Rik, Abca14, Ache, Acot3, Acot4, Acvr1b, Adamts7, Adarb1, Afmid, Ak4, Angptl8, Anks4b, Aqp11, Arhgap21, Arhgef15, Arih2, Asrgl1, Atad3a, Atg4d, Atp7b, AW822252, Bach1, Bcat2, Bhlhe41, Bmf,
C2, Ca1, Camk2n1, Cbx4, Cbx7, Ccdc57, Ccdc9b, Cdc42bpg, Cdc50b, Cebpa, Ces1d, Ces2a, Ces3b, Chd3, Ciart, Clcn2, Clmn, Cnmd, Cnn3, Cnot12, Cox7a2l, Cry2, Csrnp1, Ctsf, Cxcl12,
Cpn1, Cyp2d34, Cyp2g1, Dact2, Dbp, Dclk3, Dclre1a, Dhdh, Dhtkd1, Dmac2, Dock9, Dpyd, Dsg1c, Dsg2, Dync2i2, Ece1, Eef1a1, Eef2, Eef2k, Eif4b, Eif4ebp2, Ell, Enpp1, Hlf, Epb41l4b,
Epha1, Erf, Fads6, Fastkd1, Fdft1, Fgf1, Fgfrl1, Fhip2a, Fzd4, Fzd8, Gabbr2, Gadd45a, Gjb2, Gm11225, Gm13456, Gm14303, Gm15387, Gm15982, Gm28035, Gm4202, Gm42857, Gm8893, Gpr146, Gprc5c, Gse1,
Gtf3a, Gys2, Hacd3, Hdac11, Hectd3, Hemk1, Hgfac, Hjurp, Hlcs, Hnrnpd, Hoga1, Homer2, Hpn, Hs3st3b1, Idua, Ier2, Iffo2, Il15ra, Inmt, Insr, Ipo5, Itih2, Kalrn, Klb, Klf1,
Kxd1, Lin7a, Lipe, Lrp3, Lrp4, Maco1, Map2k6, Marveld1, Mc3r, Mettl13, Mia2, Mid1ip1, Mindy4, Minpp1, Mpv17l, Mroh2a, Mrpl9, Mtss1, Mul1, Myo18a, Nat8f1, Nfx1, Ngef, Nherf1, Nhlrc2,
Nmrk1, Nop53, Notch2, Npc1, Nr1d1, Nr1d2, Nr1h4, Nuak2, Pald1, Papss2, Pbx1, Pcbp2, Pcsk4, Pdp2, Per2, Per3, Pex26, Phb2, Phlda1, Pim1, Pla2g6, Plpp3, Ppara, Ppef1, Ppp1r15b,
Prkab1, Ptdss2, Pzp2, Rab43, Rapgef1, Rev1, Rnf43, Rorc, RP23-316L10.2, Rps2, Sack1f, Scap, Serpina6, Serpinf1, Sertad2, Sirt3, Slc10a1, Slc22a23, Slc25a23, Slc25a37, Slc2a2, Slc2a5, Slc2a9, Slc30a1, Slc38a3,
Slc46a3, Slc5a6, Smarca2, Smg6, Sox12, Spry4, Spryd4, Sptbn2, Srbd1, Srebf1, Stim1, Stk35, Sult2a7, Syde2, Syne3, Tada2b, Tapt1, Tbc1d16, Tbc1d9b, Tef, Tent4a, Tk1, Tm7sf2, Tmco4, Tmem63b,
Tmem8b, Tmx4, Tomm40l, Tprkb, Tpst1, Trub1, Ttc36, Ttc7, Txnrd3, Ube2i, Usp2, Vegfa, Vnn3, Wdr46, Wee1, Whamm, Zcchc24, Zfp358, Zfp39, Zfp395, Zfp979, Zkscan17, Zmym5, Zscan26

Down-regulated or lower (250):
Mup20 Tars1 Irf2bp2 Arhgef7 Htatip2 Igfbp1 Adrb1 Bcl7c Prpf19 Cltc Tspan7 Fkbp1a Actg1 Nabp1 Spon2 Lgals1 Nipa1 Mal2 Nutf2-ps1 Gstm1 Slf2 Esco2 Prr13 Krt8 Nr2c2ap
Diaph1 Morf4l2 Slc16a1 Apoa4 Ssr3 Tmcc3 Gja1 Pik3c2g Hr Zmym1 Prdx1 Sorbs2 Nans Fyb2 Capns1 Rnf144a Dnase1l3 Herc1 2010003K11Rik Clec9a Syt12 Tra2a Calu Dennd2b Ssr1
Rab1a Gm11843 Ywhab Gale Clec1a Ppa1 Pnrc1 Tuba1b Sec13 Rnf144b Ifi27l2b Bmal1 Tmed9 Gm10053 Cycs Ino80d Crip2 Ugdh Tspan14 Shtn1 Pdgfc Gstm4 P4ha1 Acer2 Rexo2 Mtnr1a
Fosl2 Uba5 Psmd8 Calm1 Cdkn1a Lgalsl Ywhah Ube2v2 Tmem43 Slc10a6 Ephb2 Golt1b AA986860 Angptl4 Fth1 Rsu1 Gas7 Tsc22d3 Rbm12b1 Gss Tbcb S100a11 Leo1 Arpp19 Hspb1
Aldh1a7 Krt18 Cpeb2 Psmc2 Mdh2 Dtx4 Chka Ccnf Tnfaip1 Cux2 Tmem263 Bax Ereg Lamp1 Mrtfb Ddc Sae1 Cbr3 B2m Gstp1 Glipr2 Gsta5 Tmem98 Gucd1 Wdr83os
Sprr1a Gm18635 Dusp3 S100a10 Mfsd6 BC029722 Grk5 Ran Caprin1 Slc45a3 Micu1 Pepd Pbdc1 Clpx Fxyd6 Gsdme Septin11 Tm4sf4 Ikbkg Cfl1 Klf6 Sesn3 Anxa2 Ostc Lurap1l
Scfd1 Mthfr Serpina7 Gstm3 Sec11a Clic4 Rspo3 Cd164 Cct3 Tubb6 Psma1 Npnt Crem Insig2 Adam23 Ugt1a2 Osmr Ntn4 Col12a1 Arl6ip5 Usp14 Plekha1 Abcg2 BC004004 Tubb2a
Clec14a Chmp2b Sqstm1 GM20390 Fam124a Atf5 Pakap Mdfic Tubb4b Snx1 Hsp90aa1 Anxa5 Ube2n Alg14 Stxbp3 Srxn1 Gsta1 Atp6v0c Etfbkmt Btg1 Arf4 Alg8 Errfi1 Zfand2a Cdc42ep3
Jpt1 Jpt2 Laptm4b Rcn1 Ypel2 Plin5 Vmp1 Dhrs9 Mrpl16 Slc17a4 Apoc2 Ly6d Leprotl1 Snx3 Serpinb6b Ip6k2 Ephx1 Oser1 Ywhaz Dusp8 Cyp26b1 RP24-560O24.2 Rbpms Jam2 Blcap
Nme1 Tceal8 Psmd11 Gpr160 Tmed3 Rabgef1 Mkrn2os Nras Mthfd2 Pter Trp53inp1 Msi2 Cldn1 Tmem140 Prune1 Gsr Nedd4l Sumo3 Creg1 Txn1 Mad2l2 Degs1l Twist1 Tmem208

Study: GSE148849
